Gene list: DPO-1
Species: Homo sapiens
Database: Enrichr library LINCS L1000 Chem Pert Consensus Sigs
Set type: genes differentially expressed after treatment with a drug or compound
Resource: https://maayanlab.cloud/sigcom-lincs/#/Download

Up-regulated or higher (243):
EREG, HMGCS2, RAB4A, SCD5, PLPP1, STC1, TCTA, TBCD, EIF5A, RAB14, PALLD, SORL1, IL20RA, PCGF3, COL1A1, MYBL2, EFHC1, TNS3, CHMP6, FHL2, RPA3, COL6A2, MDK, HLTF, UCHL1,
SMPD2, PRKAR2B, AKAP11, UCP2, CSRP1, AKT3, HPGD, ACAT1, DGKZ, ASPN, BGN, COL9A2, ACOT9, GSTP1, SULT1C2, NR1H2, FLNA, INHBA, HTRA1, FAP, TPM2, CCN2, CP, PLA1A, SCGB1D2,
PMP22, NEBL, UGT2B28, MYLK, ARNT2, FTH1, ABCC1, PIR, POSTN, UBE2S, PDZD8, PLXNB2, CRISP3, BHMT, AKR1B1, LRRC17, TARDBP, BAMBI, COL10A1, PLXNB1, LTF, ID2, PLS3, SLIRP, MEIS1,
SH3TC1, NANS, SH3BP4, PAK1, CADM1, PHACTR2, F2RL1, PTBP2, JAG2, P4HTM, CDCA4, GAREM1, ID3, TGFB1I1, AREG, SMURF2, APOH, RALA, PLXNC1, PTN, HSPB1, PRPF4, SPINT1, SPINK2, PTPRC,
NPDC1, EDN1, CD59, COL5A2, RPL36AL, CXCL9, ACSL1, SOCS2, NUSAP1, TSPYL4, POLR2I, SLC39A6, CPT1A, MYL6B, ATP6V1D, FZD10, JMJD6, PLPP2, ABCC5, MYH10, PHLDA2, TFRC, SNAI2, CXCL10, CCP110,
STK25, SLC75A1, MAGEA3, SEM1, CAVIN1, PDGFA, WDR47, APOE, ITGB1, LY75, MAGEA6, PSCA, FXYD2, EPS8, CANX, CNN3, TEX30, VEGFC, ABCD3, CCN1, ACTA2, SUSD6, FOXJ3, SNCA, MLPH,
RDX, ID1, RNF128, ERBB2, AKAP12, CSRP2, TCF4, ABCG1, SLC35A3, ACTG2, CBX6, NRCAM, DMTF1, TUBB6, FBLN5, LRBA, BSPRY, IL1R1, ABCC4, THY1, MYH11, PAFAH1B1, WDR45B, CHP1, USP13,
PFKM, PHLDA3, RPS4Y1, SCGB2A1, CD40, GREM1, AAMDC, FSD1, JAM3, RGS17, OSBPL9, IDH2, CRP, DNALI1, SCAND1, TBX2, HSPA1A, PIP, BTG3, THBS1, SGCE, GBP2, EPB41L2, MICAL1, DOCK4,
WWC1, BASP1, KLHL9, ARHGAP32, HSD17B2, IL18, ANOS1, TP53, COL1A2, PLK2, NUAK1, FOXG1, NDUFAF3, CNN1, MXRA7, TAGLN, DHX40, CBX1, LXN, GPNMB, COL11A1, ATOX1, TFF3, MYH9, ZBTB18,
JAG1, GOLM1, PIEZO2, PRKACB, ADGRF5, SPINT2, PRRC2C, FKBP1B, NPTX2, CLIC5, IDO1, HLA-DRB1, HEY1, PRPF8, SPAG1, GOLGA8A, FGG, REXO2

Down-regulated or lower (244):
ABCG2, ACAT2, ACKR3, ADA, ADA2, ADAT1, ADGRE5, ADGRG1, ADGRL2, ADO, AHNAK2, AIM2, AKAP8, AKR1B10, ALDH1A2, ALDH1A3, AQP1, AQP3, AQP9, ARHGEF3, BACE2, BACH1, BAG3, BCHE, BCL3,
BHLHE40, BTG2, C5AR1, CARMIL1, CASP1, CASP8, CBS, CCKBR, CCND2, CDC20, CDC42, CDC42EP4, CENPE, CFB, CHRDL1, CHRNA1, CHST15, CKB, CLCA1, CNOT2, CNPY3, COG2, CPQ, CRABP2, CRELD2,
CRNKL1, CST3, CST7, CTSZ, CXCL14, CXCL8, CYP26B1, DEFB1, DEPTOR, DNAJB6, DNAJB9, DNAJC12, DRC9, DUSP22, DUSP6, EIF5, EN1, EPB41L1, EPHA4, EXT1, FABP4, FADS2, FAR2, FBXW7, FCGR2A,
FDFT1, FLRT3, FZD7, G0S2, GAL, GALNT3, GAS1, GATA6, GFOD1, GPER1, GPR153, GRB7, GRK5, HBB, HDAC4, HMGCS1, HOXC6, HSPA13, HSPA8, HSPB8, IDI1, IER2, IFITM1, IGFBP6, INSIG1,
IRX5, ITGA4, ITGA6, ITM2A, JMJD1C, JUND, KBTBD11, KCNJ16, KCTD12, KLF10, KRT16, KRT6A, LASP1, LCN2, LDLR, LILRA4, LMNB1, LMO4, LRRN3, LSM5, LY6D, MACF1, MAFB, MAPKAPK2, MELK,
METTL8, MKNK2, MMP7, MOCOS, MSMO1, MT1F, MT1M, MUC4, MX2, MYBL1, NAT1, NAT2, NEFH, NELL2, NES, NMNAT2, NPY1R, NQO2, NR3C1, NUP107, OLFM1, OSBPL11, OXA1L, PDE4D, PDIA6,
PDZK1IP1, PGGHG, PLA2G2A, PLAT, PLBD1, PLCB3, PLGRKT, PLP2, PPIC, PPP1CC, PRKCQ, PSAT1, PTCH1, PTGES, RAB21, RAD23B, RASSF2, RBM47, RCBTB2, REG1A, REG3A, RFC5, RGS16, RGS2, RNMT,
RPRD1A, RPS6KA1, S100A10, S100A12, S100A14, S100B, SCRG1, SEC14L2, SELENBP1, SERPINA3, SERPINB1, SERPINF1, SFTPA2, SFTPB, SIAH2, SIRT3, SLC1A4, SLC27A3, SLC2A3, SLC5A6, SLC7A7, SNAP25, SORD, SPINK4, SQOR,
SRGN, SSBP2, ST3GAL5, ST3GAL6, STAT6, STK10, STK17A, STMN2, SVIL, SYNM, TBC1D15, TFG, TGFBI, TGFBR3, THAP10, THBD, TIMP4, TLE4, TMEM100, TMEM45A, TNFAIP8, TNFSF10, TP53BP2, TPD52, TPD52L1,
TRH, TSPAN7, TUBB2B, TXNDC9, TXNIP, UBE2H, UBE2J1, UGT2B17, UNC13B, UTP14A, VPS28, VSNL1, VWA5A, ZFP36L1, ZFP36L2, ZHX2, ZIC1, ZNF32, ZNF423
